# KU-C104141

Organism: Homo sapiens
Source: Enrichr library LINCS L1000 Chem Pert Consensus Sigs
Set type: genes differentially expressed after treatment with a drug or compound
Resource: https://maayanlab.cloud/sigcom-lincs/#/Download

Up-regulated or higher (247):
PLN, SMCO4, OLFML2B, AIF1, CDKN2A, IL1RN, ESD, MRPL58, AMIGO2, ROPN1B, SLIRP, ANXA1, CYCS, HNMT, ADGRG6, S100A2, PEG3, NDUFS4, IL6R, KLK10, WBP1L, MRPL57, ZFPM2, NDUFB2, SSPN,
DKK1, AKAP12, VSIG4, FKBP11, MSR1, RPL36, BGN, ADIPOQ, NME7, ACVR1, NFIB, PTGIS, F13A1, RGS5, ACTG2, THBS4, CD93, GPR137B, UQCR10, ATP5F1E, RRAGD, VDAC1, SCYL3, KDELR3, RPS26,
CAVIN3, FAM110B, THBS2, BBOX1, GUCY1A1, SPARC, ATP6V0E2, EIF2S3, PRL, TMEM176A, C3, NGRN, SLC25A14, ATP2B4, TMEM223, PLBD1, SFRP4, RBP1, SLPI, TAGLN, TRPS1, TFPI2, NDUFA3, KRT5, KRT13,
NRN1, TIMM8B, SNX7, MRPS28, MGP, BET1, CRIP2, PCOLCE2, NUTF2, SHTN1, FRZB, HLA-DPB1, IGF1, KRT7, SLC46A3, VPS35, PIP, CRABP1, GYG1, ANXA5, NDUFC1, COX7B, KRT18, LRIG1, CPVL,
MFAP5, NPY1R, TNFAIP6, KRT23, HMGCS1, ATP5MG, ASPN, NME5, NUP85, POSTN, KCNS3, CX3CR1, PLAAT3, SEM1, AOC3, ZDHHC6, MS4A4A, IFI27, FST, COX17, GULP1, CHRDL1, SPRR3, CXCL12, COG2,
NDUFB1, IFITM3, PUDP, MLH1, ABLIM1, SLC25A13, GOLGA8A, HIGD2A, FSTL1, ATP5MF, GSTT1, TREM1, GSDME, SUV39H1, ADAMTS5, CCNF, INHBB, ENPEP, RPL26L1, ALDH1A3, GOLGA8H, COX7C, SPHK1, TM4SF1, OXTR,
VCAN, COL11A1, RARRES1, GTF3A, AK4, CASP2, GSPT2, ATP6V1D, SLC39A14, IFIT1, MT1X, MCOLN1, CNOT4, FABP4, CSRP1, SELENOP, SPARCL1, SYNPO, PDE8B, FMO2, MRPS7, TNFSF13, RNASE1, MRPS33, PLTP,
SCRG1, SSR3, POLR2I, CD14, TFPI, IL17RB, AQP1, PBX1, LZTFL1, ARMCX1, COL5A2, SORBS1, NDN, TRMT2B, GEMIN6, OAS1, CRYAB, SLA, DENND2D, AQP3, MEIS2, PTN, ARHGAP29, SLC5A6, NAB1,
DPYSL3, SSBP1, EIF5B, LMO3, ATP5PD, DOK5, FABP7, DEFB1, FN1, JPT1, EFNB2, AIMP2, QKI, DYNLL1, THY1, PLSCR4, LSM5, STARD13, LHFPL6, VTCN1, GATM, COL3A1, SLC24A3, ZIC1, MXRA5,
FXYD6, CDH2, KLK5, MT1F, GNAS, NDUFB3, FOLR2, MYH11, ENPP1, PPP1R1A, CILP, IQGAP2, SNRPG, KRT14, CCL18, HS3ST2, MRPS16, PRELP, KCNJ16, RAB22A, ARHGEF6, CLU

Down-regulated or lower (246):
SRD5A1, AHSP, ADAM28, MSH2, GCLC, CD69, STX1A, RGS2, ST18, KLF4, SIX1, HERC2, SLC7A5, ATF3, PPP1R15A, STAM, PFKM, ITM2C, CRISP3, NELL2, BCOR, SPRY2, APBB2, ARID4B, HBB,
GDF15, BCAT2, TSPAN8, ACAP2, POU2AF1, RASGRP1, MXI1, HMG20B, MMP12, LGR5, FZD6, PRTN3, RGS13, MECOM, CHI3L1, HSPA1A, CLCA2, COQ8A, PIR, CCN2, STUB1, RHOBTB3, HLA-DOB, LARP6, CHAC1,
ADH5, EXPH5, GSDMB, CIAO3, DEFA4, STC1, FA2H, RCAN2, GUSB, AGR2, TSPAN7, TPD52L1, TFF1, TMPRSS2, PSAT1, ENPP2, S100A8, ADM, BTG1, EAF2, HNRNPA1, HEBP1, PRDM4, MMP7, RIOK3,
PPM1H, POF1B, P2RX5, RAD23B, IKZF1, QPCT, HOXB6, SERPINA1, OSBPL10, PIEZO1, NEO1, STARD5, AMPD3, SLC25A36, STK17A, HEPH, SRGN, ETS2, JCHAIN, NFE2, CD38, BAG3, CCR7, CD55, MLPH,
MFSD12, TRIM22, HSPA4L, CDC50A, CACNA2D2, AKR1C1, SLCO4A1, FSD1, VEGFA, TSC22D1, MZB1, RAB3B, ITGB7, BTG2, MLF2, FZD5, AMT, SIK1, SLC38A1, ID1, S100A12, KRT20, GRWD1, MAP2K6, SOCS1,
SLC2A1, FLG, LAMB3, SLC4A1, CELSR1, TSC2, MAP7, TRH, TAL1, BTBD3, GPATCH8, CEACAM6, SLC38A2, ITGA6, RNH1, TMEM131, EPHB2, TOX3, MUC5B, NFATC3, FZD10, GPX2, COL9A2, OPN3, TBC1D9,
ANKZF1, HMOX1, IGFBP2, TNFSF9, MS4A3, S100P, NDRG1, DDIT4, MAP3K5, CNTNAP2, SLC39A8, ATP2A3, NADSYN1, PSMF1, ABL1, PRG2, GSE1, SH3BP4, SHMT2, TPD52, MINPP1, LEF1, SINHCAF, CA2, SYNJ2,
CDHR1, ROBO1, BASP1, SEC63, GPA33, NDNF, BAZ2A, RPAP3, ARG1, DLX2, PAX5, NVL, KDM3A, HERPUD1, FAM171A1, CLC, FOXD1, SRP72, SUPV3L1, KCNN4, AKR1C3, LRP4, TGFBI, AZU1, CA12,
PLAC8, ELANE, AKR1C2, CLIC4, PAN2, SMAD7, SLC7A11, BANK1, STXBP1, HOMER2, PRDX2, HUWE1, SCGB2A1, COL4A3, METAP2, TMPRSS4, FBN1, FADS3, PRKD3, MSMB, BIRC3, SLC1A5, NPEPL1, STAP1, EXT1,
FOXF2, CDH17, MYO1D, HOXB7, TRIB3, RHOB, TFF3, CEMIP, SPRED2, CLDND1, MYBL1, ACSM3, ALAS2, PIKFYVE, ADAMDEC1, CFTR, GJA1, NQO1, RAB40B, PTGER4, WNT5A
